Organism: Homo sapiens
Source: Harmonizome dataset LINCS L1000 CMAP Signatures of Differentially Expressed Genes for Small Molecules
Set type: small molecule perturbation
Association: gene-small molecule associations by differential expression of gene following small molecule perturbation
Measurement: gene expression by L1000 assay

Increased expression (96):
- MX1 (MX dynamin like GTPase 1)
- TRDV3 (T cell receptor delta variable 3)
- ALDOC (aldolase, fructose-bisphosphate C)
- RNASE1 (ribonuclease A family member 1, pancreatic)
- PYGL (glycogen phosphorylase L)
- C3 (complement C3)
- PALLD (palladin, cytoskeletal associated protein)
- GLRX (glutaredoxin)
- TGFA (transforming growth factor alpha)
- ENO2 (enolase 2)
- ITGA5 (integrin subunit alpha 5)
- AKAP12 (A-kinase anchoring protein 12)
- UBE2L6 (ubiquitin conjugating enzyme E2 L6)
- TNNT1 (troponin T1, slow skeletal type)
- CD9 (CD9 molecule)
- PLA2G2A (phospholipase A2 group IIA)
- TCEA2 (transcription elongation factor A2)
- CES1 (carboxylesterase 1)
- DES (desmin)
- DHRS7 (dehydrogenase/reductase 7)
- SOD2 (superoxide dismutase 2)
- RGS10 (regulator of G protein signaling 10)
- PON3 (paraoxonase 3)
- F13A1 (coagulation factor XIII A chain)
- PROM1 (prominin 1)
- UCHL1 (ubiquitin C-terminal hydrolase L1)
- SAT1 (spermidine/spermine N1-acetyltransferase 1)
- RAMP1 (receptor activity modifying protein 1)
- IER3 (immediate early response 3)
- IFI27 (interferon alpha inducible protein 27)
- EPS8 (EGFR pathway substrate 8, signaling adaptor)
- FHL1 (four and a half LIM domains 1)
- TWF2 (twinfilin actin binding protein 2)
- ROBO1 (roundabout guidance receptor 1)
- RHOB (ras homolog family member B)
- IL7R (interleukin 7 receptor)
- RARRES1 (retinoic acid receptor responder 1)
- FADS1 (fatty acid desaturase 1)
- MEF2C (myocyte enhancer factor 2C)
- MAN1A1 (mannosidase alpha class 1A member 1)
- IRF9 (interferon regulatory factor 9)
- S100P (S100 calcium binding protein P)
- VIM (vimentin)
- SLC2A6 (solute carrier family 2 member 6)
- FOXO4 (forkhead box O4)
- PROCR (protein C receptor)
- DEPP1 (DEPP autophagy regulator 1)
- PDLIM3 (PDZ and LIM domain 3)
- EPHX1 (epoxide hydrolase 1)
- RTN1 (reticulon 1)
- DDIT4 (DNA damage inducible transcript 4)
- HLA-B (major histocompatibility complex, class I, B)
- SLC24A3 (solute carrier family 24 member 3)
- DGKA (diacylglycerol kinase alpha)
- SLC11A2 (solute carrier family 11 member 2)
- TRD (T cell receptor delta locus)
- LGALS1 (galectin 1)
- SOX9 (SRY-box transcription factor 9)
- DEFA5 (defensin alpha 5)
- FXYD5 (FXYD domain containing ion transport regulator 5)
- MTMR11 (myotubularin related protein 11)
- ISG15 (ISG15 ubiquitin like modifier)
- IFI6 (interferon alpha inducible protein 6)
- HMOX1 (heme oxygenase 1)
- NELL2 (neural EGFL like 2)
- PLIN2 (perilipin 2)
- HSPA2 (heat shock protein family A (Hsp70) member 2)
- TGFBI (transforming growth factor beta induced)
- TMSB15A (thymosin beta 15A)
- SYT1 (synaptotagmin 1)
- BEX1 (brain expressed X-linked 1)
- AZGP1 (alpha-2-glycoprotein 1, zinc-binding)
- JUN (Jun proto-oncogene, AP-1 transcription factor subunit)
- CFD (complement factor D)
- SERPINF1 (serpin family F member 1)
- IGF2BP3 (insulin like growth factor 2 mRNA binding protein 3)
- MAP1B (microtubule associated protein 1B)
- SERPINA5 (serpin family A member 5)
- KRT19 (keratin 19)
- PLAT (plasminogen activator, tissue type)
- ZFP36L1 (ZFP36 like 1 zinc finger CCCH-type)
- PLCB1 (phospholipase C beta 1)
- LDOC1 (LDOC1 regulator of NFKB signaling)
- 1060P11.3
- DRAM1 (DNA damage regulated autophagy modulator 1)
- MGP (matrix Gla protein)
- CD44 (CD44 molecule (IN blood group))
- CXCL8 (C-X-C motif chemokine ligand 8)
- IFI16 (interferon gamma inducible protein 16)
- FADS2 (fatty acid desaturase 2)
- ECM1 (extracellular matrix protein 1)
- TMEM158 (transmembrane protein 158)
- SFRP1 (secreted frizzled related protein 1)
- MMD (monocyte to macrophage differentiation associated)
- IGFBP6 (insulin like growth factor binding protein 6)
- NUPR1 (nuclear protein 1, transcriptional regulator)

Decreased expression (18):
ADI1, AGTR1, EBNA1BP2, FGFR3, HACD2, HPGD, ICAM3, ITGB1BP1, KRT10, LIG1, MICALL1, PAICS, PPIF, PSMG1, RRP1B, SMC2, SPR, TOP2A

Gene list: BRD-K80094086_-666_MCF7_24.0_h_10.0_um
